Gene set: sulfafurazole-3218
Species: Homo sapiens
Database: Harmonizome dataset CMAP Signatures of Differentially Expressed Genes for Small Molecules
Set type: small molecule perturbation
Association: gene-small molecule associations by differential expression of gene following small molecule perturbation
Measurement: gene expression by microarray

Increased expression (99):
ADAMTS13, ADCY10, ADD2, ALOX5, ALS2CL, APAF1, APBA1, APOE, ARHGEF17, ARHGEF2, ARMCX2, ATP10B, BCL2, BICDL1, BTN2A2, CACNA1D, CASP10, CCDC69, CDHR2, CFLAR, CHRM3, CHRNB1, CHST2, CLIP2, CNOT3,
COPZ2, CPA4, CRYBG2, CTSF, CXCR2, DGCR8, DLGAP4, DNASE1, DOCK6, DSC3, EFNB3, EMC1, EPOR, ERG, FCMR, FGF5, FHL1, FOS, FRMD4A, FUT6, GGT1, GJA4, GLRA1, GLRX3, GRIK2,
GRM1, GSTP1, HOXB6, HTR1B, IDS, IGHG1, KRT83, LAMC2, LRAT, LRCH4, LRP2, LRRFIP1, MAGEA3, MCTP2, MEGF8, MGAM, MYCN, NDUFB7, NTN3, PBX2, PCBP3, PCNX1, PHF14, PLEKHM2, POU2F2,
PRDM1, RBFOX1, RPL5, SALL1, SEMA3G, SLC12A4, SLC4A1, SMAD3, SNED1, SNTA1, SPOCK2, SRRT, TGM2, TKTL1, TNFAIP3, TTC38, TUBB7P, UPF3A, WNT2, ZNF287, ZNF551, ZNF639, ZPR1P1, ZZEF1

Decreased expression (100):
ABHD4 TTC23 NIPAL2 ACSF2 DGAT1 ABHD17B SCGB2A2 FSTL3 NLGN1 SLC8B1 IGSF1 CEP72 PLCB3 GNA14 OR7E156P CBX8 GABRA2 ZBTB22 CCDC85C FLJ11710 TAF13 UBQLN4 DYRK3 ZNF212 ACAD10
SERPINF1 TCTN1 CDKL3 ZNF134 OPA3 LAMB3 TSPAN1 SRD5A3 SCAI HOXD11 LYZ KLHL26 NPM3 BCL9 PTPN14 DUSP13B LARP6 RCAN3 INCENP NEK11 NOCT SLC9A1 H2AC16 H2BC14 ERN2
BTF3P11 ARHGDIG PIGQ RAC3 VGF NOL12 GUCY1B2 QPCTL ANXA2P3 MDM4 ART1 ARID3B FADS2 DTX4 CA5BP1 KLF2 GBP2 IRF2BP1 FUZ OR7E47P PRR4 PITX2 PIGH ARSB SH2D4A
CD83 FRS2 SDC3 STX1A LINS1 OGFRL1 ZNF665 KIZ TNFSF9 RGS20 XYLT2 H2AC18 CTDP1 IDI2-AS1 ZNF778 WLS ENTPD7 USB1 GATA4 ZKSCAN3 SCN1B SIGLEC15 NACA2 CRY2 PLEKHG6
